# NEK4 knockdown 96h PC3

Organism: Homo sapiens
Source: Enrichr library L1000 Kinase and GPCR Perturbations
Set type: genes differentially expressed after knockdown, knockout, mutation or overexpression of the named gene
Resource: https://clue.io/

Up-regulated or higher (300):
A4GNT, AAMP, ACADS, ACHE, ACP6, ACTG1, ACTR1B, ADAM22, ADAM23, ADAM7, ADAMTS12, ADRA1D, AFDN-DT, ALDOA, AP1B1, ARHGEF38, ARSA, ARSD, ASB4, ASCL2, ASH1L, ATF7IP, ATG10, BAIAP2L2, BEST2,
BMP3, BMP8A, BTBD18, C11orf71, C19orf73, C1QBP, C3orf36, CABP5, CACNA1G, CALCB, CAPN10, CAPN15, CARD14, CBFA2T2, CCDC87, CDADC1, CDKN2A-AS1, CDON, CEACAM3, CHAT, CHD2, CHRNG, CHTOP, CLSTN3, CNNM4,
COQ8B, CRB1, CRYGB, CRYGC, CSNK1E, CYTH1, DAGLA, DBF4B, DCAF13, DCLK2, DIO2, DLX4, DNAH2, DSCR4, DUSP13B, EIF1B, ELL, ELP6, ELSPBP1, ERN2, ESRRA, ETV3, FAABTP, FAIM2, FAM169A,
FASLG, FBXW4P1, FETUB, FOXA2, FRMD8, FSTL4, FUT2, FUT7, FZD5, GABRQ, GABRR2, GAPDH, GCNT4, GEMIN8, GFOD2, GFRA2, GIPR, GJA9, GLRA1, GM2A, GMIP, GNAT1, GOLGA8G, GPR137, GPX5,
GRIK3, GRM8, GRTP1, H2BC17, H3C12, H3C6, H4C8, HCN4, HIGD2A, IFNA1, IKZF4, IL18BP, IL27RA, ING4, INHBC, INO80D, ITFG2, ITGB1, JAK3, KANSL2, KBTBD2, KCNAB2, KCNB2, KCNMB2, KDM8,
KHDRBS2, KIR2DL3, KIR2DL4, KIR2DS1, KIR2DS3, KLF17P1, KLHL35, KPLCE, LAMB4, LGALS13, LIN7B, LINC00574, LINC02249, LOC100287387, LOC100505870, LOC729164, LPCAT3, LPCAT4, LRRN2, MAGI1, MAGI2, MAPK7, MAPKAPK5-AS1, MASP1, MC5R,
MED9, MGC4859, MMP26, MOGAT2, MPL, MTSS2, NCK1, NEU3, NIPAL2, NOX3, NPAP1, NPC1L1, NPPA, NR2E3, NR6A1, NRL, NT5M, NTNG1, NUDT7, OCLM, OCM2, OPN1SW, OPRD1, OR11A1, OR3A1,
OR6A2, P2RX2, PACC1, PAPOLB, PCDH11X, PCDHA9, PCNX2, PCSK7, PDX1, PDZD7, PEX5, PGS1, PHEX, PHF8, PIN4, PIWIL2, PLEKHG6, PMFBP1, POU2F3, PPARA, PPBPP2, PPP1R3A, PRDM11, PRKAA1, PTH,
RAD52, RALGAPB, RCVRN, RNF122, RORC, RPL10, RPL24, RPL8, RPS14, RPS16, RPS28, RREB1, RRH, SARDH, SCN10A, SCN4A, SCN8A, SDHB, SDK2, SEC14L4, SENP3, SERPINB13, SEZ6L, SHBG, SHOX,
SIRT4, SLC19A4P, SLC24A2, SLC25A6, SLC2A4, SLC6A5, SLCO2B1, SMAD9, SMIM2, SNAI1, SP4, SPPL2B, SUMO1, SUPT7L, SYT12, SZT2, TAAR5, TACR1, TAF1, TAF7L, TAS2R1, TAS2R3, TBC1D29P, TCF20, TCP10L,
TDRKH, THRB, THTPA, TMEM106B, TMEM8B, TNFRSF13B, TPT1P8, TRGV5, TRIM13, TRMT9B, TRPC5, TSHZ2, TXNRD2, UBOX5, USP2, USP22, USP27X, USP29, USP49, VIPR2, VN1R1, VPS53, VWA7, WAS, WRNIP1,
XKR8, XYLB, YY1, ZFP30, ZNF154, ZNF223, ZNF235, ZNF343, ZNF362, ZNF384, ZNF41, ZNF44, ZNF460, ZNF471, ZNF484, ZNF550, ZNF556, ZNF576, ZNF613, ZNF614, ZNF710, ZNF8, ZNF81, ZSCAN2, ZZEF1

Down-regulated or lower (300):
ACTB, ADAM18, ADAM3A, ADAM5, ADAMTS20, ADCY10, ADGB, ADPRH, ADRA1A, AFF3, AIPL1, AKIRIN2-AS1, ALX3, AMELY, ANKRD36BP2, ANKS1B, AOAH, AVP, AVPR1A, AZGP1P1, BAG4, BAZ1B, BEGAIN, BNIP1, BPESC1,
BUD31, C11orf24, C1orf159, C5AR2, CABP2, CCAR2, CCDC144A, CCDC198, CCDC33, CCDC57, CCIN, CDK2, CDY1, CEP290, CEP41, CEP63, CFAP43, CFAP46, CFAP70, CHRNB4, CHRNE, CLSTN1, CMKLR2, CNGB3, COL4A3,
CPAP, CR1, CROCCP3, CRX, CRYBG2, CT62, CUBN, CYLC1, CYP2A7P1, CYTH3, DCTN1, DDR1-DT, DDX28, DIAPH2, DLGAP2, DNAH9, DNAI2, DOC2A, DTNB, EDRF1, EFCAB11, ELAC1, ENOPH1, F2RL2, F2RL3,
FAM215A, FAM224A, FBXO11, FGF17, FGF18, FLJ13224, FMO6P, FRAS1, FTL, GABRG3, GARNL3, GATA1, GDNF, GHRH, GJA8, GLRA3, GOLGA6A, GPR25, GPR45, GPR50, GRM1, GTF2A1, GTF2E2, GUCY2D, GUCY2F,
GYPE, H3C3, H4C13, HBBP1, HCFC1, HES2, HMGB1, HPS1, HRH3, HS3ST3B1, HYDIN, IFNA2, IFNA4, IFNA5, IFNW1, IFT54, IGF2-AS, IL17A, IL1RAPL1, IL21, INVS, IRGC, ITGA2B, KCNC2, KCNH1,
KCNJ9, KDM4D, KNL1, KRT83, KRTAP1-3, KRTAP4-7, KRTAP9-9, LAMA1, LARP4B, LBX1, LDHAL6B, LILRA1, LILRA5, LINC00588, LINC00837, LOC100129648, LOC100130331, LOC100507164, LOC1720, LOC399904, LOC646934, LOC730227, LPAR4, LRRC37BP1, LRRTM4,
LY6G6E, LZTS1, MAGEB3, MAGEB4, MAGEC3, MATN4, MCF2, MCF2L2, MGC13053, MIIP, MMP17, MROH9, MTNR1A, MUSK, MYEF2, MYO7B, NACA2, NAT8B, NBR2, NCR1, NECTIN1, NIN, NKIRAS2, NKX2-8, NLRP3,
NMBR, NOD2, NPHP1, NPHS1, NPY2R, NRF1, NSD3, NTN3, OPRM1, OR1F2P, OR2J2, OR5I1, OR7C1, OR7E24, OR7E87P, OTUD7B, PABPC1, PACRG, PAK2, PAPPA2, PAX3, PAX4, PBOV1, PCDHB8, PCDHGA11,
PDE1B, PKLR, PKNOX1, PLEKHG3, PMCHL1, POFUT2, PPEF2, PRDM16, PRDM9, PREX2, PRKAA2, PRKCG, PRPS1L1, PRR3, PRSS1, PSORS1C1, PTTG2, PYGO1, QSER1, RAB28, RAB8A, RAD21L1, RAN, RARS2, RBPJL,
RER1, RFX3, RHAG, RNF126P1, RPF1, RPL23AP53, RPL3, RPL5, RPN1, RPS3A, RPS6, RPS6KA6, RRP1, RS1, SAFB, SCN7A, SCNN1G, SENP5, SGCD, SIRPB1, SLC17A1, SLC22A6, SLC25A30, SLC25A31, SLC4A10,
SLC4A5, SLITRK2, SMARCA5, SNTG2, SNW1, SNX29, SNX6, SORCS3, SOX30, SPAM1, SPATA31F2P, SPTB, SPTLC3, SSTR5, ST8SIA3, STAMBP, STAMBPL1, STX11, SYCP1, TBL1Y, THAP3, TM9SF3, TNP2, TP73, TRAPPC9,
TREH, TRIM27, TRMT44, TRPC3, TRPV6, TSPAN2, TSSK1B, TTTY14, TTTY2, VAC14, VPS50, WDR46, WRAP73, XPNPEP1, ZFR2, ZFY, ZIC4, ZKSCAN4, ZNF132, ZNF157, ZNF250, ZNF385D, ZNF407, ZNF639, ZNF749
